Organism: Homo sapiens
Source: Harmonizome dataset Tahoe Therapeutics Tahoe 100M Perturbation Atlas
Set type: drug perturbation
Association: gene-drug perturbation associations by differential expression of gene following drug perturbation
Measurement: gene expression by RNA-seq

Increased expression (100):
- GBE1 (1,4-alpha-glucan branching enzyme 1)
- KCNMA1 (potassium calcium-activated channel subfamily M alpha 1)
- HDAC9 (histone deacetylase 9)
- JARID2 (jumonji and AT-rich interaction domain containing 2)
- VEGFA (vascular endothelial growth factor A)
- PPP1R15A (protein phosphatase 1 regulatory subunit 15A)
- STC1 (stanniocalcin 1)
- CXCL8 (C-X-C motif chemokine ligand 8)
- ARRDC3 (arrestin domain containing 3)
- BNIP3L (BCL2 interacting protein 3 like)
- CEMIP (cell migration inducing hyaluronidase 1)
- HIVEP2 (HIVEP zinc finger 2)
- PLOD2 (procollagen-lysine,2-oxoglutarate 5-dioxygenase 2)
- SMAD3 (SMAD family member 3)
- SPTBN1 (spectrin beta, non-erythrocytic 1)
- FAM20C (FAM20C golgi associated secretory pathway kinase)
- ZBTB38 (zinc finger and BTB domain containing 38)
- GLS2 (glutaminase 2)
- ABL2 (ABL proto-oncogene 2, non-receptor tyrosine kinase)
- EXT1 (exostosin glycosyltransferase 1)
- ASPH (aspartate beta-hydroxylase)
- CLIC4 (CLIC family member 4)
- FNIP1 (folliculin interacting protein 1)
- ZSWIM6 (zinc finger SWIM-type containing 6)
- CD109 (CD109 molecule)
- EIF2AK2 (eukaryotic translation initiation factor 2 alpha kinase 2)
- ETS1 (ETS proto-oncogene 1, transcription factor)
- NAV2 (neuron navigator 2)
- LPP (LIM domain containing preferred translocation partner in lipoma)
- RUNX1 (RUNX family transcription factor 1)
- IFI44L (interferon induced protein 44 like)
- MMP2 (matrix metallopeptidase 2)
- TENT5A (terminal nucleotidyltransferase 5A)
- SDC4 (syndecan 4)
- DST (dystonin)
- ITPR1 (inositol 1,4,5-trisphosphate receptor type 1)
- MAGI2 (membrane associated guanylate kinase, WW and PDZ domain containing 2)
- AHNAK (AHNAK nucleoprotein)
- SOD2 (superoxide dismutase 2)
- TRIO (trio Rho guanine nucleotide exchange factor)
- HERC4 (HECT and RLD domain containing E3 ubiquitin protein ligase 4)
- FNDC3B (fibronectin type III domain containing 3B)
- RALY (RALY heterogeneous nuclear ribonucleoprotein)
- HSP90AB1 (heat shock protein 90 alpha family class B member 1)
- SP100 (SP100 nuclear body protein)
- APLP2 (amyloid beta precursor like protein 2)
- TRIP12 (thyroid hormone receptor interactor 12)
- FAT1 (FAT atypical cadherin 1)
- CAMTA1 (calmodulin binding transcription activator 1)
- KPNA4 (karyopherin subunit alpha 4)
- OGT (O-linked N-acetylglucosamine (GlcNAc) transferase)
- NFATC2 (nuclear factor of activated T cells 2)
- AGAP1 (ArfGAP with GTPase domain, ankyrin repeat and PH domain 1)
- PABPC1 (poly(A) binding protein cytoplasmic 1)
- NRIP1 (nuclear receptor interacting protein 1)
- SLC4A7 (solute carrier family 4 member 7)
- ARIH1 (ariadne RBR E3 ubiquitin protein ligase 1)
- ASAP1 (ArfGAP with SH3 domain, ankyrin repeat and PH domain 1)
- FHIT (fragile histidine triad diadenosine triphosphatase)
- PLEKHA4 (pleckstrin homology domain containing A4)
- B2M (beta-2-microglobulin)
- SFPQ (splicing factor proline and glutamine rich)
- AGPAT5 (1-acylglycerol-3-phosphate O-acyltransferase 5)
- ZC3H11A (zinc finger CCCH-type containing 11A)
- GOLGB1 (golgin B1)
- ZCCHC7 (zinc finger CCHC-type containing 7)
- PCBP3 (poly(rC) binding protein 3)
- STAT1 (signal transducer and activator of transcription 1)
- HPCAL1 (hippocalcin like 1)
- EEF2 (eukaryotic translation elongation factor 2)
- TIPARP (TCDD inducible poly(ADP-ribose) polymerase)
- USP34 (ubiquitin specific peptidase 34)
- TAF1 (TATA-box binding protein associated factor 1)
- PCBP2 (poly(rC) binding protein 2)
- PARP14 (poly(ADP-ribose) polymerase family member 14)
- PTK2 (protein tyrosine kinase 2)
- LHFPL2 (LHFPL tetraspan subfamily member 2)
- VPS13C (vacuolar protein sorting 13 homolog C)
- NAV1 (neuron navigator 1)
- PDLIM5 (PDZ and LIM domain 5)
- TOP1 (DNA topoisomerase I)
- OGA (O-GlcNAcase)
- COL7A1 (collagen type VII alpha 1 chain)
- CAMK2D (calcium/calmodulin dependent protein kinase II delta)
- HLA-E (major histocompatibility complex, class I, E)
- SPOCK1 (SPARC (osteonectin), cwcv and kazal like domains proteoglycan 1)
- NPAS2 (neuronal PAS domain protein 2)
- SPTAN1 (spectrin alpha, non-erythrocytic 1)
- COL5A1 (collagen type V alpha 1 chain)
- ABTB2 (ankyrin repeat and BTB domain containing 2)
- MAD1L1 (mitotic arrest deficient 1 like 1)
- OSBPL8 (oxysterol binding protein like 8)
- MYH9 (myosin heavy chain 9)
- IQGAP1 (IQ motif containing GTPase activating protein 1)
- NPM1 (nucleophosmin 1)
- SPSB1 (splA/ryanodine receptor domain and SOCS box containing 1)
- SYNE1 (spectrin repeat containing nuclear envelope protein 1)
- ANKRD10 (ankyrin repeat domain 10)
- CLIP4 (CAP-Gly domain containing linker protein family member 4)
- AKAP9 (A-kinase anchoring protein 9)

Decreased expression (100):
- VIM (vimentin)
- FN1 (fibronectin 1)
- TMSB10 (thymosin beta 10)
- COL1A1 (collagen type I alpha 1 chain)
- TIMP3 (TIMP metallopeptidase inhibitor 3)
- MT2A (metallothionein 2A)
- SPARC (secreted protein acidic and cysteine rich)
- FTL (ferritin light chain)
- GAPDH (glyceraldehyde-3-phosphate dehydrogenase)
- NDRG1 (N-myc downstream regulated 1)
- FRMD4A (FERM domain containing 4A)
- PTMA (prothymosin alpha)
- ZMYND8 (zinc finger MYND-type containing 8)
- TPM1 (tropomyosin 1)
- ZEB1 (zinc finger E-box binding homeobox 1)
- COL1A2 (collagen type I alpha 2 chain)
- PGK1 (phosphoglycerate kinase 1)
- TPT1 (tumor protein, translationally-controlled 1)
- GNAS (GNAS complex locus)
- ITGB1 (integrin subunit beta 1)
- IFI6 (interferon alpha inducible protein 6)
- RPL35A (ribosomal protein L35a)
- S100A6 (S100 calcium binding protein A6)
- RRBP1 (ribosome binding protein 1)
- TIMP1 (TIMP metallopeptidase inhibitor 1)
- TFPI2 (tissue factor pathway inhibitor 2)
- S100A10 (S100 calcium binding protein A10)
- NRP1 (neuropilin 1)
- HSPA5 (heat shock protein family A (Hsp70) member 5)
- P4HA2 (prolyl 4-hydroxylase subunit alpha 2)
- HLA-B (major histocompatibility complex, class I, B)
- WSB1 (WD repeat and SOCS box containing 1)
- RPLP1 (ribosomal protein lateral stalk subunit P1)
- LGALS1 (galectin 1)
- TMEM158 (transmembrane protein 158)
- RPS19 (ribosomal protein S19)
- IFITM3 (interferon induced transmembrane protein 3)
- RPS21 (ribosomal protein S21)
- IER3 (immediate early response 3)
- RFX8 (regulatory factor X8)
- TGFBI (transforming growth factor beta induced)
- CD44 (CD44 molecule (IN blood group))
- PKM (pyruvate kinase M1/2)
- IGFBP5 (insulin like growth factor binding protein 5)
- MKI67 (marker of proliferation Ki-67)
- CENPF (centromere protein F)
- HIF1A (hypoxia inducible factor 1 subunit alpha)
- TPM4 (tropomyosin 4)
- RPL37A (ribosomal protein L37a)
- RPLP2 (ribosomal protein lateral stalk subunit P2)
- VCAN (versican)
- MMP14 (matrix metallopeptidase 14)
- MARCKS (myristoylated alanine rich protein kinase C substrate)
- SCD (stearoyl-CoA desaturase)
- SEC61G (SEC61 translocon subunit gamma)
- NUCKS1 (nuclear casein kinase and cyclin dependent kinase substrate 1)
- SMC4 (structural maintenance of chromosomes 4)
- BRWD3 (bromodomain and WD repeat domain containing 3)
- RPS6 (ribosomal protein S6)
- TOP2A (DNA topoisomerase II alpha)
- CAVIN1 (caveolae associated protein 1)
- RPL36 (ribosomal protein L36)
- TNNC1 (troponin C1, slow skeletal and cardiac type)
- RPS25 (ribosomal protein S25)
- SEPTIN7 (septin 7)
- PDE4D (phosphodiesterase 4D)
- DIAPH3 (diaphanous related formin 3)
- S100A9 (S100 calcium binding protein A9)
- CD63 (CD63 molecule)
- S100A11 (S100 calcium binding protein A11)
- RPS29 (ribosomal protein S29)
- HLA-C (major histocompatibility complex, class I, C)
- PDIA3 (protein disulfide isomerase family A member 3)
- RPL34 (ribosomal protein L34)
- EHD2 (EH domain containing 2)
- PTPRF (protein tyrosine phosphatase receptor type F)
- CALD1 (caldesmon 1)
- RPS27A (ribosomal protein S27a)
- SERF2 (small EDRK-rich factor 2)
- NREP (neuronal regeneration related protein)
- CALM2 (calmodulin 2)
- ARL6IP1 (ARL6 interacting reticulophagy regulator 1)
- DNAAF9 (dynein axonemal assembly factor 9)
- PLOD1 (procollagen-lysine,2-oxoglutarate 5-dioxygenase 1)
- TPX2 (TPX2 microtubule nucleation factor)
- RPL31 (ribosomal protein L31)
- SLC25A36 (solute carrier family 25 member 36)
- ARPC2 (actin related protein 2/3 complex subunit 2)
- COL6A1 (collagen type VI alpha 1 chain)
- TUBB (tubulin beta class I)
- MAML2 (mastermind like transcriptional coactivator 2)
- PAPSS2 (3'-phosphoadenosine 5'-phosphosulfate synthase 2)
- RPL28 (ribosomal protein L28)
- FAM162A (family with sequence similarity 162 member A)
- MEF2A (myocyte enhancer factor 2A)
- PFN1 (profilin 1)
- TAGLN2 (transgelin 2)
- KHDRBS1 (KH RNA binding domain containing, signal transduction associated 1)
- CENPE (centromere protein E)
- CTSD (cathepsin D)

Gene set: Tubulin inhibitor 6_RPMI-7951
Tubulin inhibitor 6 perturbation in RPMI-7951 cell line (Tahoe Therapeutics)
